Organism: Homo sapiens
Source: Harmonizome dataset RummaGEO Drug Perturbation Signatures
Set type: drug perturbation
Association: gene-drug perturbation associations by differential expression of gene following drug perturbation
Measurement: gene expression by RNA-seq

Increased expression (830):
DGAT1, ZNF775, PDCD4, EHMT2, MMP16, RPS25, MROH1, NDRG1, PCLO, ELF5, FOXO6, RPS6, BAG6, CER1, PTPRF, CASP7, MRPL24, RNF182, TMEM14B, ZNF407, EGFL7, RPS5, NTS, CCNG1, MYO6,
MESP2, SYNGR2, PSTPIP2, L1TD1, DPY19L4, ADAMTS8, RPS13, NAA30, PRAMEF14, ARF4, TMEM67, RNF2, BNIP3L, ARID1B, ABCC5, SEC14L2, CCT3, PRR20G, PPP1R12B, CDCA2, FBXO28, OPTN, CHD3, RPL26, CAPN2,
RUNDC3A, RABGAP1L, SLC17A5, GSR, GALNTL6, TWIST1, TP53BP2, ARAP1, RBIS, HDAC11, TYRP1, XYLT2, LLGL2, CFAP46, HSPB1, MYO10, REEP4, UBR5, DALRD3, RPL35A, TNPO1, XPO4, ACBD3, PRAMEF1, SEMA6D,
CCNC, WASF1, IL6ST, TOM1L2, PPP2R2A, RPL17-C18orf32, SMARCD3, BTN3A3, PGM3, YES1, SPATS2L, SYNCRIP, MXI1, SRP9, DDX3Y, UTP25, LINC02610, NMNAT2, NCOA3, ATOH7, MYBBP1A, PNRC1, EYA2, SERP1, LRATD1,
CNTFR, PABPC1, SLC38A5, GANAB, CHST1, GNB4, ACAA2, SARAF, UAP1, RGS16, CRIP3, ATP6V1B2, SMAD4, SLC38A9, CHGA, IER5, SLC25A27, NEIL2, PLPP6, DENND1A, JADE2, NEO1, PCDH9, RAD54L2, MYO15B,
THBS4, FLNA, HORMAD1, CACYBP, CD200R1, PFKL, SLC43A3, F8A3, SMG7, COBL, SPON2, SLC12A3, ZFPM2, CLDND1, FBXL6, KCNMA1, TXNL4A, DSPP, LRATD2, RPL28, USF1, TIMP2, TBKBP1, JMJD6, RPLP1,
CSNK2B, NEFL, VASH1, STX6, ADCYAP1, ZNF395, ARPP21, ARL6, IFT140, PHF1, ZNF217, KDM5B, TPD52, SLC25A37, SIPA1L2, COPB2, C1orf198, KIFAP3, CFAP144, MOGAT1, RB1CC1, MAGEA3, AGPAT5, MKLN1, SH3BP5,
LMNTD1, NPY1R, USH2A, SQLE, SCAMP3, GRIN2B, OTX1, CCDC144A, MBNL1, HDGF, SLC1A7, JMY, SOX4, DDX39B, SYT13, HMBOX1, SNAP25, CRIP2, CDKAL1, TBC1D9B, PLXDC2, TRIM51G, SPRYD3, UBE2V2, PTPN13,
LONP1, KCNN4, STAT3, TMEM200A, GNB2, CD99, CCDC85A, CFAP57, GPR158, RRP15, IRAK1BP1, TOR3A, WDTC1, PEX19, CNRIP1, SMAD2, NAA38, CHODL, HYOU1, B2M, PSMD14, GBA1, RRAGD, CCDC88C, HENMT1,
PKIA, NRBP2, LYPLA1, EGLN1, NFYA, CREG1, CYRIB, AFF4, HEY1, ERC2, CTSB, LPGAT1, XPO7, PRAME, PABPC5, FNDC5, ENY2, PRTG, GLYCTK, FOXO3, CCDC60, TLN1, BCL9L, GNPAT, PRDX1,
MT1E, BNIP3, HBA2, THBS1, SCAMP1, HNRNPA1, RAP1GAP, CXCR4, EXTL3, SFTPA2, FAM8A1, ENAH, PTDSS1, NR2F1, EPRS1, PDE2A, HOOK3, RBM24, TDRD7, MDM4, SMAD9, TPMT, PITRM1, OLFM2, EVC,
PLEKHG4, RPS27, EIF3A, DSG2, KCNC4, DDAH2, CSPP1, CA4, NSD3, CCAR2, CNOT7, CCT4, APLNR, SSX3, TP53INP1, TUBB4A, HOXB9, HYCC1, SYT12, SLCO1A2, KLF2, AIDA, TEC, PTPN2, CCDC191,
MCC, AZIN1, PXDN, SMYD3, CABP7, RPL30, CD63, VPS28, RPSA, CDC40, PSMB5, KDM1B, OR8D1, STT3A, LRP1B, RPL41, CDHR1, TCP1, EHD1, MYOD1, DEPTOR, PCM1, TMEM123, MCF2L2, POFUT3,
JPH3, TRIM51, RD3, GAA, EMB, ARFGEF1, GPR15LG, C21orf91, AGPAT1, DMD, ZNF488, EZR, HSPA9, RIMS3, LSAMP, TEAD1, RNASEH1, RIOK1, RBBP5, ANKS6, ZDHHC20, KCNJ5, MAK16, SNX3, ELP2,
TRMT9B, CADM3, OSBP, LAPTM4A, CDH2, RAD21, NEFM, TAB2, RRP12, ARPC5, HOXC8, NELL2, PTPRU, TMEM63B, UBE2L6, HEATR6, TMCO1, PDXK, NUP93, SLC75A1, NPRL3, TRAM1, MTARC1, PTPRN, TRIM27,
CALM2, LDHA, ANXA6, C6orf62, APLP2, EXOC2, EIF3E, TIPRL, RAB11FIP5, CEPT1, XPO5, GPX3, RO60, CBFA2T2, GPRC5B, DCAF13, NGEF, NPTX1, IMPDH2, MANF, RPS17, PRG2, AOX1, TRIM49, BPNT2,
KCNQ3, SOX6, GOLGA3, SEZ6L2, NR4A1AS, SDHC, FGF11, GRN, DBN1, GABARAP, SSBP3, ADCY8, MAGEA12, HGSNAT, LAPTM4B, SLC26A11, ANKRD30B, NRG1, DCAF8, CALB1, NDUFB9, PAPSS1, EPHB6, SLC52A2, DPYSL2,
MPND, CORO7-PAM16, GRAMD1B, RPS10, CHRNA1, KIAA1671, UBE2J1, TRNP1, PHF23, YTHDF3, NKX3-2, ARF1, ADRA2C, SCRIB, MBD3L2, LATS1, SNAP47, TRIM49B, PEX5L, APCDD1L, LRRN1, PAPPA2, RASGEF1B, ANXA5, LRRC3,
SYT4, GMNC, ASAP1, DECR1, SUCO, WWP1, RPS24, PDE1A, AMIGO2, IL17RD, AKT3, CCT5, KCTD3, DIRAS3, DDX42, NEDD4L, HSF1, CBLN1, DUSP10, PPP1R16A, VANGL2, PTK2, PRRC2C, PENK, SSX1,
LTBP4, ACADVL, PMEL, GNA13, FAM124A, LRRC24, CD164, GGH, HM13, SND1, ADAR, POLR3D, PTGS2, RIMS2, FST, GEMIN4, DIRAS2, AUTS2, PPP2CB, MTFR1, TPM3, CCNI, CEP170, PIK3R1, QPCT,
TRIM64B, CD24, RPL15, KLHL13, SYK, FHIP2B, PLCL2, GRINA, TRIP10, PICALM, DCTN4, TCEA3, RNF122, ZFAND3, GPR176, PRPSAP2, TBC1D23, PNKD, NUMA1, NAP1L2, FLCN, SH3BGRL3, SERINC1, HOXC5, PDIA6,
UGT3A2, HNRNPCL1, RAB2A, CHRM3, SLTM, CTNNA1, ARHGAP22, LHX9, WDR13, SLC30A1, RELA, ZBTB10, PRPH2, VDAC3, PLPP5, ELOVL2, ELP3, ATF6, RPL37, RPS28, SPATC1, GABARAPL1, SAMD9, CACNA1G, KCNH6,
GALNT2, HSP90B1, C6orf89, MUC19, ENPP5, GDI2, OLFM3, EXOSC4, F8A2, CCDC181, PPIC, SEC63, HOXC10, PLOD2, KITLG, ADGRF4, RGS4, GNAI1, TAGLN2, FASN, SIPA1, FZD7, TGFB3, TRIM43B, KIAA0753,
RIPK1, LRRTM2, COPG1, LRRC14, TRIM58, COPA, THOC7, REPS1, PARP1, CHRNA4, COL19A1, RPL11, NCOA7, CRABP2, EVC2, LEFTY2, TTR, SEC31A, PTK2B, KERA, YIF1A, CNPY3, PID1, CLVS1, EEF1A1,
OR2L3, SORBS2, SDK2, MYC, FNBP1L, RUFY1, MIA3, UTP18, TIRAP, PRAG1, H1-10, RPP21, CCR2, EMX1, CDKN1C, PER1, CYP2J2, UBXN7, GABRA5, HDAC5, GRIA3, MTDH, ETNPPL, RIPPLY1, TNN,
ZFP41, TGFB1, POLG2, VEGFA, GAS7, MXRA8, TMF1, CST3, PITPNC1, DCAF6, MLLT3, ERN1, CLSTN1, SYT1, LIX1L, ISLR2, TDRP, ZNF496, FBXO25, NTN5, NFKBIZ, LOC102724428, RPS23, ALCAM, KAT6A,
HEXD, SDCCAG8, RNFT1, TATDN1, DCN, HADHB, SHISA6, JDP2, PLXNA3, MSTO1, RSPO3, UQCRB, FBN2, RPL9, MCM4, PSMB8, TM2D2, EFHC1, GSTM2, POLR2A, TRADD, PPIB, CHD7, WFIKKN2, LGALS3BP,
HSPA5, TEK, ELFN1, DYNC2LI1, ATP10A, B4GALT6, WDR26, FIGN, EEF1D, TFB2M, SRL, RTN4RL2, GCLC, EBF1, SDC2, LIMD2, RPL21, TRMT1L, PNISR, RCOR2, THSD7B, AP3S1, KDM6B, MAP3K4, KTN1,
PWP2, MEF2D, GOLGA7, KIF21B, TNKS, SIX3, SLIT2, PRAMEF26, GPR153, PCDHA4, IQGAP1, CFAP45, RAB3C, L1CAM, NUS1, HLA-A, FOXP4, H2AC6, MRPL13, ATF6B, NUDC, ZBTB18, BCL6, YY1AP1, MAF1,
SDCBP, SFRP1, PYCR2, FZD9, NLGN2, KCNJ8, SLC4A2, UBQLN4, HSP90AB1, VIRMA, GRM7, AGO2, PCK2, PRRC2A, TFAP2C, LHX2, NAP1L1, STMN2, LEPROTL1, CPNE3, RPS6KC1, PLPBP, NCSTN, IMPA1, LMAN1,
RPL32, MRPS35, ARMH4, DST, FBXL4, CAV1, P4HB, LDHD, DENND3, PM20D2, NIBAN2, RNF19A, HDAC2, MMP1, NFATC1, ARHGAP39, TCEA1, SOAT1, HTR1A, UBB, ARHGEF2, RPL7L1, ELAVL2, EXOC5, SEMA4F,
KIFC2, DISC1, PTP4A1, TSPYL5, USP43, EIF3D, AFF2, ACBD6, ZSWIM8, QKI, MYCBP2, PELP1, DENND6B, ERVV-2, CES1, BCL11B, PLEC, ARF5, CFHR3, BRD2, PFN1, PPP1R15B, ELK4, BOP1, SREBF1,
DPAGT1, GULP1, DESI2, SUCLG2, LIN9, MAPK15, RSL24D1, MLEC, PTPRD, RNF213, RPL12, PREX1, CYP39A1, CDC73, PPP1R2B, CHMP7, POLR1D, MTREX, TAF11L11, SOD1, SSTR2, AGRN, DSCAML1, PBX1, NUDT3,
SLC6A5, IMPG2, ALK, NANOS1, FAM89A

Decreased expression (7):
TOMM20, TPSG1, HMX1, SPATA31H1, TUBA1A, CACNA2D1, UHRF1

Gene set: GSE115542_2_v_0_digoxin_human
icb 1078mb 18343 control s9 brain group 4 disease state medulloblastoma vs icb 2555mb 20908 s23 brain group 3 disease state medulloblastoma (RummaGEO, )
Study: GSE115542
Link: https://rummageo.com/term-search?q=GSE115542
